nadide-7227
Homo sapiens, Harmonizome dataset CMAP Signatures of Differentially Expressed Genes for Small Molecules

Set type: small molecule perturbation
Association: gene-small molecule associations by differential expression of gene following small molecule perturbation
Measurement: gene expression by microarray

Increased expression (97):
PLEKHO2, GSTA1, SLC25A37, XIAP, MPPE1, SCN2B, CCDC198, JPH3, TRIM29, RBM12B, FRMD4B, PRKDC, USP2, CD40, SLC25A21, NFKBIB, PCGF3, ZNF415, RARRES2, CXCR4, DNAJA4, IL12RB1, EXO5, OR7E47P, FLT4,
MGAT3, AAGAB, PTGER3, HYMAI, SSPN, LSM14B, ERAP1, SMR3A, TMEM209, SCAPER, ADGRG1, MFNG, LRP12, AMPD3, RPS4Y1, NF1, SIGLEC6, BICDL1, CSTA, KRT31, CD52, CDC42EP1, POU1F1, SNCA, ZNF76,
BIRC3, CFHR4, SRSF7, TNFRSF8, LRRFIP1, DCAF1, ARMCX4, NMUR1, MTA1, TAT, FUS, IRS4, NUMA1, ZNF862, DLX4, ARVCF, ZNF286A, FUT4, CNPY4, KLHL22, ZZEF1, CPD, CHST10, ITGB4, DOK1,
ZNF93, PTCRA, MYL4, AQP3, KIAA0319L, GPR37, ORAI2, VPS9D1, CHKB, IL22, PHLDB1, MIIP, GRM8, KDM5B, RAB11B, SPRED2, TLE4, LAMB4, CEP164, INE1, TAF4B, STAT6

Decreased expression (100):
ABHD14A, AGBL5, ASPHD1, CAPG, CDKL3, CFAP69, CIDEC, CPAP, CRYL1, DFFB, DNA2, EPB41L5, F3, FAM169A, FBXO2, FEM1C, FRS2, FSD1, GAB2, GABPA, GNB1L, GNL1, H2AC14, HAUS6, IFNA14,
IFT56, IFT81, IGFBP6, IKZF5, IL4R, IMPACT, IP6K1, IRF2BP1, IRF6, ISG20, ITPRID2, KLF7, KRT13, LAMA3, LCP1, LINC00115, LOC730101, LRIG1, LRRC20, MAST3, MBIP, MORC3, MRM1, MTMR12, NAT9,
NCAM2, NEAT1, NFE2L3, NRSN2, OAS3, PARD6A, PDE12, PDPR, PGPEP1, PIP5K1C, PLEKHA6, PLEKHM2, PRKAB2, RGS17, RIBC2, RNF31, ROBO1, SCD5, SCUBE2, SEC22A, SEC61A2, SFT2D2, SLC8B1, SPINK4, STRN,
SUN2, SYCP2, TH, THRAP3, TMEM254, TMEM53, TMUB2, TOM1, TRABD, TRAIP, TRAPPC14, TSPAN1, UBXN6, USP27X, WRAP73, XYLT2, ZBTB6, ZC3H12A, ZFP69B, ZMAT5, ZNF14, ZNF250, ZNF573, ZNF8, ZNF816
